Organism: Homo sapiens
Source: Harmonizome dataset Tahoe Therapeutics Tahoe 100M Perturbation Atlas
Set type: drug perturbation
Association: gene-drug perturbation associations by differential expression of gene following drug perturbation
Measurement: gene expression by RNA-seq

Increased expression (100):
GAPDH, HSP90AB1, HSP90B1, LDHA, FAM13A, AKAP12, FTL, CXCL8, P4HA1, STC1, ANXA2, LMAN1, FNDC3B, CD44, CANX, ZNF395, GOLGA4, LOX, NAMPT, NDRG1, FHIP1A, NR3C1, ATP13A3, LOC112694756, TPM4,
PGK1, CALU, PKM, ELL2, SMAD3, PLOD2, COPA, GOLGB1, SRP54, ANKRD17, ETS1, PRRC2C, KTN1, NOP58, TNIP1, PJA2, HELZ, MYO1B, RTN4, KDELR2, KPNB1, OGA, MAP4K4, UBA6, RLF,
MXI1, LOXL2, FOXJ3, ABCA1, ITGB1, ACBD3, CUL4B, SLC2A3, SEPTIN2, GYS1, ERO1A, TLN1, ERRFI1, DGKD, PIK3C2A, RASA2, HSPA9, COPB1, LRRFIP1, SMC5, KDM3A, MARCHF6, RNF220, USP37, ENO1,
SEC24D, NAV2, ATP2C1, HIF1A, AP3S1, CDC27, KLF7, TUT4, BRWD3, SRRM2, USP36, YBX1, SPAG9, NEDD4L, HIVEP2, TRIO, EIF4A2, TGFBI, COL12A1, TM9SF3, MAP3K2, KMT2C, AKAP9, ANKRD28, CHD1

Decreased expression (100):
IGFBP3, NALF1, PDE4D, ZC3HAV1, GRB10, NLGN1, TMSB10, GLCCI1, AGAP1, HNRNPA2B1, ZSWIM6, SDK1, PTK2, SLC7A11, SYT1, ZNF804A, IMMP2L, IFIT2, IGFBP5, NAV1, CYP1B1, PAPPA2, KCTD16, SEMA5A, KYNU,
FN1, PSD3, INTS6, RUNX1, KCNQ5, ZBTB20, AUTS2, LYPD6B, ROBO2, PTPRG, EXT1, NAALADL2, HS6ST3, DGKI, ITPR2, THSD4, POTEF, VCL, LRRC23, UBASH3B, KCNMA1, UCHL1, DTNA, ITGB3BP, KDM4C,
GPR39, MYO9A, CLASP1, ATXN1, LRBA, ASNS, IL1RAPL1, WWOX, SUMF1, TIMP3, HDAC4, RNF213, CDK14, DPYD, NPAS2, PLCB1, BMPR2, RPL23, PHF14, MAML3, LRP1B, XYLT1, ARID1B, EGR1, FTO,
SMC4, ASPM, COL8A1, PALLD, CDH12, MKLN1, MSI2, HLCS, PTCHD4, UBAP2, TENM3, CDC42BPA, PHACTR2, WARS1, COL6A2, FARS2, PHLDA1, RABGAP1L, COMMD10, SERPINE2, XKR6, PRR16, SOX5, TTYH3, PIAS2

Gene set: L-Thyroxine (sodium salt pentahydrate)_H4
L-Thyroxine (sodium salt pentahydrate) perturbation in H4 cell line (Tahoe Therapeutics)
